Organism: Homo sapiens
Source: Harmonizome dataset CMAP Signatures of Differentially Expressed Genes for Small Molecules
Set type: small molecule perturbation
Association: gene-small molecule associations by differential expression of gene following small molecule perturbation
Measurement: gene expression by microarray

Increased expression (99):
PLA1A, PALM, TMPRSS4, ZNF500, BCL11B, A1CF, CLDN17, RGS10, PROC, A4GALT, GLP1R, KCNS3, CCDC40, MEP1B, SGSM3, KAZALD1, OR1A2, GSN-AS1, CLCN7, CLCA2, FGB, SLC25A21, SLC3A1, ANKRD1, CACYBP,
ANGPT4, CD6, EBF2, RBMS2, ONECUT2, NOL10, IGFBP1, ZZEF1, IRX4, FLOT1, MAST3, EGOT, FOXG1, HOXD1, BTG2, NOX1, LTBP4, ADPRH, YIPF4, HOXB2, CD8B, ALOXE3, CYBRD1, UNC119, CNGB3,
REEP1, CFTR, TCEAL2, PIP5K1A, FMOD, IAPP, ADORA1, FGFR1, MMP9, SLC5A12, AGXT, COL21A1, ZNF3, RPS3A, ATP10B, C1orf54, PDCD6, EML2, CCL5, PRB1, DCX, MAN1A2, TRMT44, HPCAL4, PTGER1,
ZNF506, PARVA, GIMAP6, IGLL3P, AHNAK, RBFOX1, ARTN, OMD, COL9A3, TNFSF10, ZNF37BP, ESRRB, NEK1, LAMA2, KLHL23, S100A13, SHOX2, PACRG, CD82, ABCA7, PDGFA, EDN1, SLCO1A2, ITGB8

Decreased expression (100):
CLCN6, PTPRS, FRS2, SUZ12P1, POM121, IFI35, SLC9A2, WNT1, GPD2, PLEKHO1, SLC35C1, RAPGEFL1, CNN1, C1RL, CSF1R, MDM4, TOM1, HP1BP3, DCSTAMP, VWA1, WNT7A, LMO7, H2BC17, ZFAND3, ARMCX4,
THRAP3, CNN2, TIMM50, CLIC3, ANXA2P1, FBXW7, SCAMP5, IFIT3, RNF125, UBQLN4, TBL1XR1, C1orf159, GTF2A1, PLD3, BEX4, SERGEF, ICOS, AURKC, ZNF446, OPA3, HSD17B14, DTX2, GDAP1, LINC00597, NFKBIL1,
NEUROD1, SNTG1, ANKFY1, PAQR6, ERCC4, RTL10, RNF126P1, YEATS4, CSRNP3, FOXRED2, BATF3, AP1G2, SLC35F6, LPAR4, MAP3K2, CCNJL, SLC16A6, NPIPB15, GREB1L, IREB2, ZNHIT2, PRR4, GJC1, TCTN1, DNAL4,
KLF13, FNTB, NPFFR1, PDE8B, H3C3, BAK1, CASS4, ACSL5, B3GNT2, INCENP, POLR1F, ZNF778, FLT4, POMT2, LHPP, WDR4, IPO8, TINAGL1, CHM, PWAR5, EYA3, GRB7, SLC17A5, MN1, HOMER2

Gene set: fusidic acid-6754
